Organism: Homo sapiens
Source: Harmonizome dataset NIBR DRUG-seq U2OS MoA Box Gene Expression Profiles
Set type: drug perturbation
Association: gene-drug perturbation associations by differential expression of gene following drug perturbation
Measurement: gene expression by RNA-seq

Increased expression (58):
EIF4EBP1 UPP1 ATF4 FTL TRMT112 BLVRB ECI1 SLC3A2 FAU RPL13A GSTP1 LARP6 DDIT4 RPS5 NUPR1 PHGDH RHOG S100A11 HSD17B10 SLC1A5 UBA52 FTH1 RPS8 NDUFC2 RPLP2
MRPL52 RPS18 MRPL13 SSR4 PSMB3 PCK2 NDUFB11 MTHFD2 NDUFA11 CCND2 NDUFB9 RPL10A RPS15A PYCR1 RPL18A ASNS BUD31 FKBP9 RPL15 HAX1 RPL8 SLC7A11 FUT1 S100A9 RPL37A
PTTG1 RPLP0 RPL28 TUBA1B RPSA PFDN5 NAXE RPL7A

Decreased expression (18):
ID1, TGM2, TPM1, VPS72, CITED2, REXO2, COL4A2, POTEF, ACTG1, PKM, TAGLN, PPME1, HSPA1A, DHRS2, GNB1, PFKFB4, COL1A1, FBXO42

Gene set: AE-80-WH32_10uM
Dose=10uM (Novartis)
